Set: BRD-K36038115_-666_A375_6.0_h_10.0_um
Species: Homo sapiens
Database: Harmonizome dataset LINCS L1000 CMAP Signatures of Differentially Expressed Genes for Small Molecules
Set type: small molecule perturbation
Association: gene-small molecule associations by differential expression of gene following small molecule perturbation
Measurement: gene expression by L1000 assay

Increased expression (37):
1060P11.3, ACTA2, ARL4C, BTG2, C14orf132, CDC42BPA, CDKN1A, CHI3L1, CITED2, CLEC11A, CTDSP2, DCN, DNAJB4, DNAJB9, EDN1, GAB2, GAS6, GATA3, GNA15, GSDMB, HERPUD1, HMOX1, HSPA1A, HSPA6, HSPH1,
IER5, NVL, PADI2, PDGFRA, PTN, RCBTB2, RGCC, SCGB2A1, SERPINA1, SPRED2, TANK, WDTC1

Decreased expression (43):
- TFF1 (trefoil factor 1)
- FSTL1 (follistatin like 1)
- PRKCD (protein kinase C delta)
- TM4SF1 (transmembrane 4 L six family member 1)
- SORD (sorbitol dehydrogenase)
- GPRC5A (G protein-coupled receptor class C group 5 member A)
- PSPH (phosphoserine phosphatase)
- S100P (S100 calcium binding protein P)
- RRS1 (regulator of ribosome synthesis 1)
- XPO7 (exportin 7)
- SERPINB5 (serpin family B member 5)
- FLNB (filamin B)
- KLF2 (KLF transcription factor 2)
- TCN1 (transcobalamin 1)
- CALD1 (caldesmon 1)
- CCND1 (cyclin D1)
- FGF13 (fibroblast growth factor 13)
- SERPINB6 (serpin family B member 6)
- CAV1 (caveolin 1)
- DDX17 (DEAD-box helicase 17)
- MSMB (microseminoprotein beta)
- PSCA (prostate stem cell antigen)
- AKR1C3 (aldo-keto reductase family 1 member C3)
- SRC (SRC proto-oncogene, non-receptor tyrosine kinase)
- CXCL9 (C-X-C motif chemokine ligand 9)
- RDH11 (retinol dehydrogenase 11)
- PPARG (peroxisome proliferator activated receptor gamma)
- LAPTM4B (lysosomal protein transmembrane 4 beta)
- GRIA2 (glutamate ionotropic receptor AMPA type subunit 2)
- CSGALNACT1 (chondroitin sulfate N-acetylgalactosaminyltransferase 1)
- SERPINE2 (serpin family E member 2)
- ALCAM (activated leukocyte cell adhesion molecule)
- DUSP4 (dual specificity phosphatase 4)
- DUOX2 (dual oxidase 2)
- LGALS3BP (galectin 3 binding protein)
- MOCOS (molybdenum cofactor sulfurase)
- AMD1 (adenosylmethionine decarboxylase 1)
- AQP3 (aquaporin 3 (Gill blood group))
- PBK (PDZ binding kinase)
- SPTBN1 (spectrin beta, non-erythrocytic 1)
- FHL1 (four and a half LIM domains 1)
- H2BC5 (H2B clustered histone 5)
- ASAH1 (N-acylsphingosine amidohydrolase 1)
